Gene list: CPC009 A549 6H-BRD-K23149109-10.0
Species: Homo sapiens
Database: Enrichr library LINCS L1000 Chem Pert
Set type: genes differentially expressed after treatment with a drug or compound
Resource: https://clue.io/

Up-regulated or higher (95):
- AASS (aminoadipate-semialdehyde synthase)
- ABCA4 (ATP binding cassette subfamily A member 4)
- ACVR1 (activin A receptor type 1)
- ADAM10 (ADAM metallopeptidase domain 10)
- ADCY2 (adenylate cyclase 2)
- ADH5 (alcohol dehydrogenase 5 (class III), chi polypeptide)
- ALDH3A2 (aldehyde dehydrogenase 3 family member A2)
- ALMS1 (ALMS1 centrosome and basal body associated protein)
- AP2S1 (adaptor related protein complex 2 subunit sigma 1)
- AP3D1 (adaptor related protein complex 3 subunit delta 1)
- AP3S2 (adaptor related protein complex 3 subunit sigma 2)
- APC (APC regulator of Wnt signaling pathway)
- APC2 (APC regulator of Wnt signaling pathway 2)
- ASPN (asporin)
- ASRGL1 (asparaginase and isoaspartyl peptidase 1)
- BCLAF1 (BCL2 associated transcription factor 1)
- BIRC2 (baculoviral IAP repeat containing 2)
- BRAP (BRCA1 associated protein)
- C11orf71 (chromosome 11 open reading frame 71)
- C19orf53 (chromosome 19 open reading frame 53)
- C2CD5 (C2 calcium dependent domain containing 5)
- C5 (complement C5)
- CA14 (carbonic anhydrase 14)
- CA4 (carbonic anhydrase 4)
- CALM1 (calmodulin 1)
- CBLL1 (Cbl proto-oncogene like 1)
- CCHCR1 (coiled-coil alpha-helical rod protein 1)
- CCL25 (C-C motif chemokine ligand 25)
- CD300A (CD300a molecule)
- CD40 (CD40 molecule)
- CD8B (CD8 subunit beta)
- CDC42EP1 (CDC42 effector protein 1)
- CDH3 (cadherin 3)
- CEP76 (centrosomal protein 76)
- CETN1 (centrin 1)
- CHRNA9 (cholinergic receptor nicotinic alpha 9 subunit)
- CIB2 (calcium and integrin binding family member 2)
- COLGALT2 (collagen beta(1-O)galactosyltransferase 2)
- COPZ2 (coat protein complex I subunit zeta 2)
- CPD (carboxypeptidase D)
- CROCC (ciliary rootlet coiled-coil, rootletin)
- CTDSP2 (CTD small phosphatase 2)
- CYP2J2 (cytochrome P450 family 2 subfamily J member 2)
- DBP (D-box binding PAR bZIP transcription factor)
- DCK (deoxycytidine kinase)
- EIF3M (eukaryotic translation initiation factor 3 subunit M)
- ELOC (elongin C)
- EPS8L2 (EPS8 signaling adaptor L2)
- ERAL1 (Era like 12S mitochondrial rRNA chaperone 1)
- FLJ42627 (uncharacterized LOC645644)
- GABBR2 (gamma-aminobutyric acid type B receptor subunit 2)
- GADD45B (growth arrest and DNA damage inducible beta)
- GFAP (glial fibrillary acidic protein)
- GHR (growth hormone receptor)
- GJB3 (gap junction protein beta 3)
- GNL3L (G protein nucleolar 3 like)
- GORASP2 (golgi reassembly stacking protein 2)
- GPATCH1 (G-patch domain containing 1)
- GRID2 (glutamate ionotropic receptor delta type subunit 2)
- GRN (granulin precursor)
- GTF2H3 (general transcription factor IIH subunit 3)
- H2BC8 (H2B clustered histone 8)
- HDAC6 (histone deacetylase 6)
- HDC (histidine decarboxylase)
- HDGFL3 (HDGF like 3)
- HGD (homogentisate 1,2-dioxygenase)
- HNRNPL (heterogeneous nuclear ribonucleoprotein L)
- ICA1 (islet cell autoantigen 1)
- IL13RA1 (interleukin 13 receptor subunit alpha 1)
- INF2 (inverted formin 2)
- ITGA8 (integrin subunit alpha 8)
- LMO4 (LIM domain only 4)
- MNAT1 (MNAT1 component of CDK activating kinase)
- MPC2 (mitochondrial pyruvate carrier 2)
- NKAPD1 (NKAP domain containing 1)
- NPRL3 (NPR3 like, GATOR1 complex subunit)
- OGFRL1 (opioid growth factor receptor like 1)
- PAX4 (paired box 4)
- PLCE1 (phospholipase C epsilon 1)
- PPARG (peroxisome proliferator activated receptor gamma)
- PRCP (prolylcarboxypeptidase)
- RAP1GAP (RAP1 GTPase activating protein)
- RFX5 (regulatory factor X5)
- SLC27A3 (solute carrier family 27 member 3)
- SNCA (synuclein alpha)
- SOS2 (SOS Ras/Rho guanine nucleotide exchange factor 2)
- STIMATE (STIM activating enhancer)
- TLCD3A (TLC domain containing 3A)
- TRIM13 (tripartite motif containing 13)
- ZNF783 (zinc finger protein 783)
- ZNF79 (zinc finger protein 79)
- ZNHIT2 (zinc finger HIT-type containing 2)
- ZNHIT3 (zinc finger HIT-type containing 3)
- ZNHIT6 (zinc finger HIT-type containing 6)
- ZPBP (zona pellucida binding protein)

Down-regulated or lower (36):
- MELK (maternal embryonic leucine zipper kinase)
- HSPG2 (heparan sulfate proteoglycan 2)
- IGHM (immunoglobulin heavy constant mu)
- CMA1 (chymase 1)
- CCND3 (cyclin D3)
- VAMP2 (vesicle associated membrane protein 2)
- DKK3 (dickkopf Wnt signaling pathway inhibitor 3)
- CACNA1I (calcium voltage-gated channel subunit alpha1 I)
- IDH2 (isocitrate dehydrogenase (NADP(+)) 2)
- DRP2 (dystrophin related protein 2)
- LMX1B (LIM homeobox transcription factor 1 beta)
- DNMT1 (DNA methyltransferase 1)
- IFT74 (intraflagellar transport 74)
- PGRMC1 (progesterone receptor membrane component 1)
- NREP (neuronal regeneration related protein)
- DPY19L2P2 (DPY19L2 pseudogene 2)
- IL16 (interleukin 16)
- PPWD1 (peptidylprolyl isomerase domain and WD repeat containing 1)
- KAZALD1 (Kazal type serine peptidase inhibitor domain 1)
- TRPM3 (transient receptor potential cation channel subfamily M member 3)
- TNFAIP8 (TNF alpha induced protein 8)
- FAM120A (family with sequence similarity 120 member A)
- IL17RC (interleukin 17 receptor C)
- AJAP1 (adherens junctions associated protein 1)
- PLEKHH3 (pleckstrin homology, MyTH4 and FERM domain containing H3)
- EHD2 (EH domain containing 2)
- EBLN2 (endogenous Bornavirus like nucleoprotein 2)
- SNTB2 (syntrophin beta 2)
- SEC61A2 (SEC61 translocon subunit alpha 2)
- HFE (homeostatic iron regulator)
- CACYBP (calcyclin binding protein)
- DNPH1 (2'-deoxynucleoside 5'-phosphate N-hydrolase 1)
- ANAPC5 (anaphase promoting complex subunit 5)
- EID1 (EP300 interacting inhibitor of differentiation 1)
- HSPH1 (heat shock protein family H (Hsp110) member 1)
- CDC42 (cell division cycle 42)
